# MECP2 OE HUMAN GSE54258 CREEDSID GENE 824 DOWN

Organism: Homo sapiens
Source: ChEA3 benchmark signatures
Content: genes that go down after a single transcription factor is knocked out, knocked down or overexpressed (GEO study)

Genes (345):
COL5A3, PDLIM3, TIPE2, TMEM144, LINC00689, MMP3, DPEP1, ACP3, LGALS8-AS1, ITLN1, LCT, LINC00528, HOXA11, POM121L9P, SLC46A3, GZMK, LEMD1, HCRTR2, PECAM1, KRT6A, SSTR4, TRIM55, MDH1B, PLA1A, SYN3,
MMP24, ATP2C2, LINC00158, ACTL8, VIPR1, ZIC3, RBPMS-AS1, GMPR, ADAM5, SPTA1, GRB7, TMPRSS3, CASP1, CCL5, SPART, KRTAP4-7, SH2D4A, TCL1A, NAV3, DPPA2, ART3, ZNF671, ADM2, MAP3K7CL, CKM,
LIMD1, PTCHD1, ACSS3, ADGRD1, ANKRD19P, OR4F4, IRF8, GASK1A, PDCL2, SAMD12, SACK1B, RNASE11, OVCH1-AS1, PAX8-AS1, CSN1S2AP, CATSPER1, AOX1, KDF1, LDLRAD1, ITGA8, SSMEM1, TMEM71, CCDC38, ATP6V0D2, NXPH1,
ACTRT1, SUSD4, FOXP3, KLHL6, TMPRSS2, LPAR5, BMX, PRRG2, NLGN4X, DGKG, OR1E1, H3C14, SCARA5, CYSLTR2, HOXA9, HACD4, GSTA1, OLR1, CD28, ROS1, HS3ST1, CDH4, MIP, CRYBG1, SCP2,
LRRC74B, GABRB1, GSTA5, SGIP1, PITX1, PRDM13, DTX2, FA2H, TEX11, CEACAM5, CCDC170, ANKRD35, GPA33, FSCN3, UNC5CL, NLRP7, NUP62CL, FAM3D, CYP4F3, PRSS38, RNF113B, MAGEA9, RP1L1, ROPN1B, MAGEA11,
PTPN22, MARS2, SIT1, FXYD3, PPP1R14C, ASB2, RHOJ, LAIR2, TREX2, PRRX1, TEK, JPH1, EYA1, TRPM2, CTTNBP2, HAPLN3, CYTH4, CDYL2, RRP36, SPARCL1, LINC00239, CER1, INSM2, CHSY3, CLEC4D,
EDDM3A, EIF2AK3, RSBN1, PDE1A, CCDC83, CTCFL, UBQLNL, PIK3CG, KCNS1, CHRDL2, MILR1, SLC17A2, F2RL1, BAAT, CSF2, GPR174, CCL18, GIMAP8, GASK1B, NAP1L2, PLXNC1, PROZ, GYPB, COL22A1, LIX1,
IGSF10, FRRS1, CCL25, UST, PPP4R4, BCL11A, ABCB11, KLB, CAPSL, DOCK8, LMX1B, DKKL1, B4GALT1-AS1, MMP8, KRT33A, TMEM106A, FZD8, CHRNA9, OR2S2, ASB14, CCL1, CCR9, CH25H, CNBD1, GRHL2,
TSKS, TMEM132B, MAS1, PLAC1, MUC15, KRT6B, DAO, APOD, EPSTI1, PDILT, ABCA4, SHISAL2A, CCER1, CD1E, RGS22, PGK2, FLVCR2, BAIAP3, SLCO1B1, ANKS4B, EREG, OSR1, PRR15L, UBASH3A, TRAT1,
EQTN, AIM2, CD1B, ARSL, TNFAIP3, NCF4, CCR4, ADGRE2, LINC00165, ALKAL2, HS3ST3A1, ACE, USP43, TMEM92, GPR18, ZNF385D, EVI2B, CYP2E1, WBP2NL, GCNT2, ZSWIM2, SYNE3, ADCY10, TDO2, NECAB2,
TRPM1, CAVIN2, NUDT9P1, CLIC6, ZYG11A, CFHR3, PLSCR4, CCL13, LINC00484, PTH2, EOGT, SLFN12, LRRN1, VIL1, PEX5L, FOLH1B, KRT8P41, OR2W3, SUN3, ERLN, FGFBP1, ACSM1, LRIG3, LPAR6, RHAG,
ATP8B1, RASA3, TMEM204, ABCA8, LMNTD2, MYF5, IL22RA1, CSH2, SLC25A18, SLC22A2, APCDD1, ADAMTS19, PDE3A, FAM53B-AS1, ZNF750, MEOX2, RASSF9, NPY1R, LDHAL6B, TPTE2P3, DSG3, ARHGAP29, PLA2G12B, LINC01232, ARHGAP42,
TLR9, SYT10, SGCD, SAGE1, MYO7B, MAML2, CD48, CLEC7A, FAM124B, HORMAD1, ZP1, PTGS2, PASD1, CNOT8, PCAT7, RAB37, SPRR2D, ETNPPL, FGA, AGMO, PTGDR2, SLC9C1, MYPN, SPON1, PLA2G3,
UGT2A3, ANO7, MARVELD2, TARID, TNMD, SLCO1B7, WNT9A, HOXC13, ECM2, CHMP4C, ODF4, LINC01144, CCDC197, VCAM1, AMIGO2, CHRNA6, NOD2, CYP4B1, P2RY1, IL23R
